BRD-K82580504_-666_MCF7_24.0_h_10.0_um
Homo sapiens, Harmonizome dataset LINCS L1000 CMAP Signatures of Differentially Expressed Genes for Small Molecules

Set type: small molecule perturbation
Association: gene-small molecule associations by differential expression of gene following small molecule perturbation
Measurement: gene expression by L1000 assay

Increased expression (69):
- FST (follistatin)
- PHGDH (phosphoglycerate dehydrogenase)
- STEAP3 (STEAP3 metalloreductase)
- KDM5D (lysine demethylase 5D)
- HHEX (hematopoietically expressed homeobox)
- ANO1 (anoctamin 1)
- PPL (periplakin)
- FABP7 (fatty acid binding protein 7)
- TGFA (transforming growth factor alpha)
- ANPEP (alanyl aminopeptidase, membrane)
- ELANE (elastase, neutrophil expressed)
- RPS6KA2 (ribosomal protein S6 kinase A2)
- ALDH1A1 (aldehyde dehydrogenase 1 family member A1)
- IL1R2 (interleukin 1 receptor type 2)
- MMP7 (matrix metallopeptidase 7)
- TACSTD2 (tumor associated calcium signal transducer 2)
- TLK2 (tousled like kinase 2)
- IGHM (immunoglobulin heavy constant mu)
- RGS5 (regulator of G protein signaling 5)
- ASPN (asporin)
- EIF5A (eukaryotic translation initiation factor 5A)
- GUSBP11 (GUSB pseudogene 11)
- ORM1 (orosomucoid 1)
- ATP2A3 (ATPase sarcoplasmic/endoplasmic reticulum Ca2+ transporting 3)
- PON3 (paraoxonase 3)
- PECAM1 (platelet and endothelial cell adhesion molecule 1)
- AKR1B10 (aldo-keto reductase family 1 member B10)
- ST6GAL1 (ST6 beta-galactoside alpha-2,6-sialyltransferase 1)
- CHI3L1 (chitinase 3 like 1)
- RPS4Y1 (ribosomal protein S4 Y-linked 1)
- SFRP1 (secreted frizzled related protein 1)
- F2RL1 (F2R like trypsin receptor 1)
- CD99 (CD99 molecule (Xg blood group))
- CALML5 (calmodulin like 5)
- TM4SF1 (transmembrane 4 L six family member 1)
- TNFRSF1A (TNF receptor superfamily member 1A)
- TYROBP (transmembrane immune signaling adaptor TYROBP)
- CDK6 (cyclin dependent kinase 6)
- PTGIS (prostaglandin I2 synthase)
- IGHD (immunoglobulin heavy constant delta)
- AZGP1 (alpha-2-glycoprotein 1, zinc-binding)
- FBN2 (fibrillin 2)
- HSPG2 (heparan sulfate proteoglycan 2)
- LYN (LYN proto-oncogene, Src family tyrosine kinase)
- FKBP1B (FKBP prolyl isomerase 1B)
- MUC5AC (mucin 5AC, oligomeric mucus/gel-forming)
- SOX9 (SRY-box transcription factor 9)
- TRIB3 (tribbles pseudokinase 3)
- SOX4 (SRY-box transcription factor 4)
- GABRP (gamma-aminobutyric acid type A receptor subunit pi)
- KLHL21 (kelch like family member 21)
- KLF6 (KLF transcription factor 6)
- ST3GAL5 (ST3 beta-galactoside alpha-2,3-sialyltransferase 5)
- KRT7 (keratin 7)
- EFNA1 (ephrin A1)
- DEPP1 (DEPP autophagy regulator 1)
- TGFBI (transforming growth factor beta induced)
- GATM (glycine amidinotransferase)
- 1060P11.3
- HSPA1A (heat shock protein family A (Hsp70) member 1A)
- ZFP36L2 (ZFP36 like 2 zinc finger CCCH-type)
- GFOD1 (Gfo/Idh/MocA-like oxidoreductase domain containing 1)
- MFAP5 (microfibril associated protein 5)
- S100P (S100 calcium binding protein P)
- SOWAHC (sosondowah ankyrin repeat domain family member C)
- H1-0 (H1.0 linker histone)
- PLAU (plasminogen activator, urokinase)
- DDIT4 (DNA damage inducible transcript 4)
- LBP (lipopolysaccharide binding protein)

Decreased expression (75):
ADCY1 ADD3 ADI1 APPBP2 ARHGAP29 ATF1 ATG3 ATMIN ATP6V1D BASP1 C6orf62 CAP2 CAV1 CBX1 CD52 CD83 CENPN CHMP5 CNN3 CREM DCPH1 DLD DMAC2L DNAJB1 DNAJC9
EDNRB EGR3 EIF4B ENPP2 ENY2 G0S2 G3BP1 GCH1 HDGFL3 HEXIM1 HPRT1 INSIG1 ITGB3BP LAPTM4B LDHB LUC7L3 LYPLA1 NR4A1 NR4A2 NRIP1 OXR1 PGAM1 PHLDA1 POLR2K PREPL
PRKAR2B PRPF4 PTGDS PTGER4 RAD23B RCN2 RIDA RPS11 S100A13 SERPINI1 SGK1 SLC16A7 SLC1A4 SLC25A4 SLC2A3 SPARC TFPI2 TMEM14B TOP2A TSEN2 TSPAN31 UBE3C XPO7 YME1L1 YWHAZ
